Set: Prkci Silenced Validated Constructs GSE141666 1
Species: Homo sapiens
Database: Enrichr library RNAseq Automatic GEO Signatures Human
Study: GSE141666
Set type: genes differentially expressed between conditions of a GEO RNA-seq study

Up-regulated or higher (250):
CROCC2, PARP16, KDM7A, GPNMB, GDPD3, AC024937.4, INTS6L, RNF180, BTN3A2, HLA-DMB, LONRF1, TFPI2, DHRS3, LRRC39, RP11-562I5.1, PTPN6, CSPG4P12, LPAR1, EEF1G, CORIN, GRIP2, MYRFL, RP11-152F13.13, GADD45B, ABCC2,
EPB41, XCL1, RUFY4, RPS4X, SLC26A7, CFAP58, AKT3, RP4-777O23.3, OGDHL, CDK5RAP3, FOXO1, PARP6, ARGLU1, L3MBTL1, SLC6A20, PSTPIP2, TMEM178A, AGBL2, RPS4XP19, CREB3L4, RP11-259G18.2, PHF1, NGLY1, RP11-460E7.8, VWDE,
DNHD1, ZNF767P, GUCY1A1, EEF1A1, TRABD2A, STRC, KIF5A, GSDMB, AMT, GTF2IP20, C2CD4A, PDXDC2P, HLA-DMA, LY96, RP11-159D12.5, RP11-434D2.9, INTS3, AHSA2P, GBP3, LPIN1, NSUN5P1, MT-ND4L, FAM157A, CTSK, PRKAB2,
TBC1D26, TPT1, RSRP1, CAMLG, MT1X, ATXN3L, RPL3, CTAGE15, SMG1, KDM3A, ATG16L2, C3, AC005336.4, RP11-797H7.1, ZNF841, MST1, EIF4A2, SLC23A3, RPL4, WDR27, SH2D5, OGT, CLK2, ADAT2, MTCP1,
FGD5P1, ACSS2, RP11-49C9.2, WASH5P, SRRM2, COA8, RNPC3, HLA-K, ZNF397, CP, SLC30A1, TMEM40, AC013444.1, FKBP15, EML2, SH3PXD2A, RP11-574M7.1, SLC60A1, PTGR1, WASH6P, CD55, PNISR, YOD1, GS1-600G8.4, NPEPPS,
IGBP1, ZFP62, OVGP1, USP6, GYS2, MT-ND4, FHL2, TMCO6, FSD2, BTAF1, ZNF83, DUSP16, RP11-166B2.1, HARS2, ATP2B4, RORA, CH17-472G23.4, DYNLT2, ERCC5, RACK1, MSH5, ARIH1, SLC14A1, RPS25, RP4-800G7.2,
RP11-474D14.2, SEC31B, CTAGE7P, CREBZF, DDR2, CRYL1, APBB3, LUC7L3, CFAP68, CXCR4, POLR1HASP, LST1, CTB-52I2.4, RPL7A, MST1P2, MT-CO1, SMG1P6, P2RY8, RARB, VAMP1, NCOA3, CCNL2, MR1, GARIN2, RP11-949J7.8,
TTN, RP3-465N24.5, EML6, TRIM17, SCD, CH17-431G21.1, CTC-281F24.3, KLHL31, RBKS, IFITM1, PI15, LAMA3, RPL12, RP11-411B6.6, LPCAT4, COL28A1, PLAAT3, LAMA4, RP11-216L13.21, RP11-228M15.1, SRP54-AS1, MAT1A, ACHE, RPL11, GABRE,
AC026348.1, RP11-242D8.3, RGL4, NDEL1, FGF7, RP11-419C5.2, ZNF449, HCG27, GUCY2F, EIF3H, LMOD1, RAB13, MESP2, RPLP2, ARL14, GOLGA6L9, GABRR2, DMD, SEC16B, RP11-357E16.1, NSUN5P2, KITLG, RIC3, NES, CASP4,
GRIN2B, GGT1, IRF9, NNMT, MYCBPAP, RP11-211G3.2, PDP2, SYPL2, SVEP1, LONRF2, RNF213, ARFGEF3, CTD-2132N18.3, ZNF589, PNN, C8G, MTND4P20, CTH, TEP1, NABP1, KHDC4, MT-CYB, TLCD5, ARMCX3, MT-CO2

Down-regulated or lower (250):
ABHD10, ACP4, ACTRT3, ADAM23, ADAT1, ADGRG1, AEBP2, AGA, ALG6, ALKBH5, AMPH, ANKRD11, ANKRD52, AP000705.8, APLP1, ARL4C, ARL6IP6, ARMC9, ARPC1A, ARPC4, ARRB1, ASF1B, ATL3, ATP2A2, ATP6AP2,
B3GALT6, B3GLCT, BICD2, BRD3OS, BTBD9, C1orf53, C5orf15, C9orf40, CALR, CAMK2N2, CASD1, CD164, CENPB, CENPN, CENPO, CEP162, CFAP184, CFAP206, CFAP210, CFAP90, CHMP3, CNIH2, CNOT6, COMMD8, CRMP1,
CXXC5, CYREN, DBR1, DDA1, DDX23, DHFR, DNER, DNMT1, DOCK10, DPY19L1, DSEL, DTD1, DUSP1, DUSP6, DYNLT4, ECE1, EIF4EBP2, EIF4G1, EMC1, EMC10, EPHB2, EXOSC6, FAM222A, FBXL3, FICD,
FKBP9, FKBPL, FKRP, FMC1, FTSJ3, FUNDC2, FUT4, FUT8, GALNT7, GBA1, GINS2, GIPC3, GNA11, GNPTAB, GPR39, GSS, GSTCD, GTF2H2C, GTF3C6, H1-10, H2AC17, H2AC8, H2AX, H2AZ2, H2BC17,
H2BC9, H3C2, H4C11, HCCS, HMGN2, HNRNPA0, HNRNPM, ICMT, IFIT1, IFIT2, IFIT3, IFT22, IFT54, ING3, IRF2BPL, ISM2, ITM2C, JUN, KCNC1, KIF3B, KTI12, LHFPL2, LYNX1, MAP2K3, MARCKSL1,
MBOAT2, MCM4, MCRIP1, MED20, MFSD11, MGME1, MIS18A, MKKS, MLEC, MMS22L, MPHOSPH6, MRPL16, MTND1P23, MYB, MYL6, MYLK2, MYORG, NATD1, NCOA5, NDUFC2, NECAP2, NECTIN3, NELFCD, NFATC2, NFE2L1,
NHSL1, NRG1, NRG2, OAZ2, ORAI2, PAGR1, PCDHB6, PLA2G15, PLCL2, PLXNA2, POGLUT3, POLA2, POP1, PPP2CA, PPP6R3, PRKCH, PRPF38A, PSD4, PSMB2, PXDN, PXMP4, RAB8A, RACGAP1, RANBP3, RASD2,
RASSF3, RBBP9, RBL1, RFLNB, RHOBTB2, RIOX1, RNFT1, RP11-497H16.5, RPL4P6, RPN2, SACK1D, SAMD15, SAYSD1, SCD5, SDC4, SH3BGRL3, SH3BP4, SHBG, SHCBP1, SLC1A4, SLC71A2, SLIT3, SMC1A, SMIM10L1, SMIM7,
SOX2, SPC24, SPPL2A, SPTLC1, SRI, SRSF6, SRSF9, ST3GAL2, STS, SUV39H1, SYNJ2, SYNM, SZRD1, TACC2, TACC3, TCTA, TEF, TIMELESS, TIMM8B, TM7SF3, TMED1, TMEM255A, TMPOP2, TOP3A, TPRG1L,
TRAK2, TRIB2, TRIM58, TTLL11, TUBA1A, TUBA1B, TUBAP2, TUBB2A, TUBB4B, TUBB6, UBTD2, UHRF1, UNK, USP10, USP22, WWC3, XXYLT1, YWHAB, YWHAQ, ZBTB42, ZBTB49, ZDHHC7, ZNF559, ZNF724, ZNF778
